Organism: Mus musculus
Source: Enrichr library RNAseq Automatic GEO Signatures Mouse
Set type: genes differentially expressed between conditions of a GEO RNA-seq study

Up-regulated or higher (250):
Rab11fip5, H2-Q5, Epb41l1, Rab44, Tlr4, Bcl2a1a, Fat1, Ncs1, Pim3, Cxcl2, Phlda1, Glrp1, Aldh1a3, Ahnak2, Akr1c13, C7, Bud31, Bloc1s2, Fzd1, Lilrb4a, Src, Fbxw9, Brinp3, Armcx4, Cxcl3,
Creb5, Slc25a39, Slc4a11, Atg9b, Syt12, Rhod, Atf1, Uimc1, Atp1b3, Bcar3, Clec4n, Snai3, Hectd2, Kdm6b, Pmepa1, Cpt1c, Gpc1, 6430571L13Rik, Hid1, Ch25h, Spopfm3, Cdkn2a, Cystm1, Rgs16, Sphk1,
Avil, Cdkl2, Pdcd1lg2, Sh3pxd2b, Tnf, Il6, Osm, Kcnq2, Wfdc12, Ccl3, Cdr2l, Dcxr, Id1, Fosl2, Flrt2, Vopp1, Plk3, Gzma, Marveld1, Sdc4, Fbp1, Fau, Rasal1, Col4a1, Atp6v0d2,
H2-D1, Bhlhe40, Mthfr, Arrdc4, Vta1, Tmem63b, Tecpr1, Tfpi, Trak1, Pdgfc, Edn1, Pdcd5, App, Fam162a, Mdm2, Mrpl3, Chst11, Arhgap5, Slc12a4, Ak1, Gm8752, Extl1, Sema3c, Relb, Mgl2,
Trim30d, Ankrd13b, Cyb5r1, Popdc3, Casp4, Batf3, Aif1l, Tmc4, Slc7a3, Pald1, Mtrnr2l7, Egr1, Rab24, Csn1s2b, Smurf1, Il13ra1, Hbegf, Krtap13-1, Alcam, Spopfm2, Csn1s1, Rab38, Cdkn2b, Pik3r3, Rassf6,
Trim7, P3h1, Ppcdc, Bcl2a1b, Hoatz, Bbc3, Cdkn1a, Tnfrsf9, Foxq1, Cpne7, Cyp4v3, Chac1, Plec, Kank3, Rab25, Phlda3, Parp3, Egr2, Trpm6, Dixdc1, Atp6v0e, Atf4, Ggt7, Clec2f, Chd5,
Uqcrq, B2m, Pnp2, Gtpbp2, Commd3, Ier5, Ca2, Ttll9, Serpinb9g, Tnfrsf11b, Rps27l, Smpd5, H2-Q6, H2-Q7, Flrt3, Pde4dip, Tgfa, Gja5, Bmpr1a, Shisa5, Lama5, Fth1, Ctsl, Ttc39b, Trib3,
Il20rb, Sack1f, Cth, Sdc1, Adpgk, Arhgap23, Ctsf, Ccdc9b, Oga, Ier2, Slc25a33, Fabp4, Slc19a2, Fam184a, Gpr179, Ca4, Timm17a, H2-Q10, Tacc2, Hip1, Csn2, H2-K1, Fhl2, Lilrb4b, Bcl2a1d,
Slc26a4, Plk2, Olfm1, Atf5, Grina, Trim24, Ndufa5, Trim12a, Uap1, Gpat4, Blcap, Tmem51, Mgmt, Jund, Bax, Scn1b, Slc7a5, Ear2, Spryd3, Inka2, Crisp3, Nos2, Tnip1, A530084C06RIK, Csf2,
Akr1c12, Tnfsf8, Il1b, Ccnd2, Gm19203, Junb, Slc35e4, Rnf19b, Filip1l, Itk, Lef1, Psrc1, Atf3, H2-Q4, Trpm2, Pla2g4c, RP24-560O24.2, Tmsb10, Got1, Gpx4, Fgfr1, Ccl4, Avpi1, Sertad1, Slc15a3

Down-regulated or lower (249):
Pdxk, Vmp1, Zbed4, Srek1ip1, Gpr65, Dnaaf5, GM28285, Zfp592, Prdx1, Mtch1, Lrrc1, Gpr171, 2700049A03Rik, Hmmr, Tmem273, Pgm2l1, Tmem64, AB124611, Crlf3, Zfp820, Narf, Pbx3, Pglyrp2, Vstm5, Trappc13,
Xpr1, Tspan2, Zfhx3, Pim2, Insc, Pla2g4a, Notch3, Ubqln2, Ostm1, Pou2af3, Dach1, Rab8b, Sap18, Prkg1, Kitl, Diaph3, Pabpc1, Hoxa3, Gp1bb, Apbb2, Dcp2, Elf1, Arsk, Mcpt8, Prps2,
Prkcq, H2-Ob, Il21r, Zc4h2, Acox1, Gm9256, Cd180, Tvp23b, Pdcd4, Deptor, Cdc42ep3, Bub1b, Ptpn11, Zfp874b, Myo15b, Nt5dc2, Npc2, Dpp4, Grm6, E2f8, Rab40b, Susd3, Dclre1b, Mex3a, G430095P16Rik,
Dnpep, Zfp706, Klhl18, Fam217b, Papola, Creg1, Fn3krp, Srrm1, Phf21a, Runx2, Celf2, Kalrn, Exoc2, Tex30, Ttc27, Kctd1, Aff3, Tnrc6b, Vash1, Ltbp1, Dnmt3a, Tcn2, Hnf4a, Cercam, Tgfbr1,
Cntn1, Gp9, Heatr5a, Mef2c, Skp2, Phc1, Kit, Zbtb14, Srsf1, Ldhd, Foxk1, Spcs3, Erhrt-ps, Trim59, St6galnac6, Jak1, Ppp1ccb, Acp5, Ltn1, Abhd14b, Cul7, Ubap2l, Tfdp1, Mtfr2, Tmt1a,
Aqp11, Il10rb, Zfp760, Isoc1, Calhm2, Agfg2, Tbp, Marchf6, Zbtb26, Amer1, Lrrcc1, Siglec15, Sgk1, Septin6, Mmp27, Siae, Amd1, Epsti1, Eif4ebp2, Hp1bp3, Sh3glb1, Nt5dc1, Rad50, Zfp52, Gm6293,
Rassf4, Cited2, Ubash3a, Smap1, Rapgef6, Dlg3, Abracl, Brd3, Ctnnd1, Mbp, Phka2, Tcp11l2, Stradb, Fbxo28, Ankrd49, Cog5, Nlk, Dsp, Kcnc1, Coro2a, Abcb1a, Stxbp6, Ahcy, Rgs7bp, Lig3,
Cryz, Mcm4, Megf11, Ankrd52, Vcl, Nr3c1, Gopc, Mindy2, Gab1, Me1, Rragb, Selenbp1, Rcvrn, Tns1, Cmpk2, Poc1b, Rtf1, Hycc1, Chil5, Slc14a1, Heg1, Arhgef18, Stard10, H2-DMb1, Ints8,
Ak3, Dcaf7, Prkd3, Kdm1b, Ranbp6, Crot, Kif18a, Gtf3c4, Rspry1, Nusap1, G2e3, Wee1, Zfp268, Osbpl1a, Osbpl3, Myb, Tkfc, Itga4, Nfatc2ip, Cux1, Fanci, Zbtb16, Cat, Rnasel, Erh,
Pacs2, Kif26b, Paox, Sptssa, Bri3bp, Map3k6, Acsf2, Oxct1, Galnt12, Casp2, Galnt10, Arpc1b, Klhl4, Chek1, Pbx2, Btnl9, Slc16a10, Calm3, Fn3k, Mis18bp1, Dnmt3b, Dapp1, Pcmtd2, Ankrd13a

Set: Expression-Based Bc Cml Amd1 GSE122812 1
Study: GSE122812
